# SDZ-21009

Organism: Homo sapiens
Source: Harmonizome dataset LINCS L1000 CMAP Chemical Perturbation Consensus Signatures
Set type: small molecule perturbation
Association: gene-small molecule associations by differential expression of gene following small molecule perturbation
Measurement: gene expression by L1000 assay

Increased expression (1):
- HMGCS1 (3-hydroxy-3-methylglutaryl-CoA synthase 1)
